BRD-K94173926_-666_MCF7_6.0_h_10.0_um
Homo sapiens, Harmonizome dataset LINCS L1000 CMAP Signatures of Differentially Expressed Genes for Small Molecules

Set type: small molecule perturbation
Association: gene-small molecule associations by differential expression of gene following small molecule perturbation
Measurement: gene expression by L1000 assay

Increased expression (39):
- 1060P11.3
- ARHGEF2 (Rho/Rac guanine nucleotide exchange factor 2)
- ASNS (asparagine synthetase (glutamine-hydrolyzing))
- CBS (cystathionine beta-synthase)
- CRISPLD2 (cysteine rich secretory protein LCCL domain containing 2)
- CYP1B1 (cytochrome P450 family 1 subfamily B member 1)
- DDIT4 (DNA damage inducible transcript 4)
- DNAJC12 (DnaJ heat shock protein family (Hsp40) member C12)
- EAPP (E2F associated phosphoprotein)
- FADS1 (fatty acid desaturase 1)
- FN1 (fibronectin 1)
- H2AC6 (H2A clustered histone 6)
- HERPUD1 (homocysteine inducible ER protein with ubiquitin like domain 1)
- HES1 (hes family bHLH transcription factor 1)
- HSPA6 (heat shock protein family A (Hsp70) member 6)
- INSIG1 (insulin induced gene 1)
- ISYNA1 (inositol-3-phosphate synthase 1)
- KRT19 (keratin 19)
- MYC (MYC proto-oncogene, bHLH transcription factor)
- MYO1D (myosin ID)
- MYOF (myoferlin)
- NFIL3 (nuclear factor, interleukin 3 regulated)
- PCK2 (phosphoenolpyruvate carboxykinase 2, mitochondrial)
- PEG10 (paternally expressed 10)
- PELI1 (pellino E3 ubiquitin protein ligase 1)
- PHGDH (phosphoglycerate dehydrogenase)
- PHLDA1 (pleckstrin homology like domain family A member 1)
- PLPP1 (phospholipid phosphatase 1)
- PPP1R3C (protein phosphatase 1 regulatory subunit 3C)
- PRAME (PRAME nuclear receptor transcriptional regulator)
- PSAT1 (phosphoserine aminotransferase 1)
- QPRT (quinolinate phosphoribosyltransferase)
- RFNG (RFNG O-fucosylpeptide 3-beta-N-acetylglucosaminyltransferase)
- SCD (stearoyl-CoA desaturase)
- SPARC (secreted protein acidic and cysteine rich)
- STC2 (stanniocalcin 2)
- TRIB3 (tribbles pseudokinase 3)
- TSC22D3 (TSC22 domain family member 3)
- WARS1 (tryptophanyl-tRNA synthetase 1)

Decreased expression (15):
AGPAT5 AK1 CA2 CAST FAM3C IL13RA2 MCOLN1 MXRA7 NETO2 PBX3 PURA S100A9 SLC4A4 TMEM45A WSB2
